Organism: Homo sapiens
Source: Enrichr library LINCS L1000 Chem Pert
Set type: genes differentially expressed after treatment with a drug or compound
Resource: https://clue.io/

Up-regulated or higher (40):
AKT1 ALPG AMDHD2 APPBP2 APRT ARHGAP33 ARID4B ATG3 ATP2A3 ATP9B CDC25B CDKN1B CDKN2D CLDN7 CLTB DLD GOLGA2 IGF1R ITGB1BP2 ITGB5 NFIB NOTCH1 PEBP1 POU4F3 PPFIBP2
PPP1R7 PTK2B PVR RASA1 RPL23AP7 ZNF132 ZNF783 ZNF787 ZNF79 ZNHIT2 ZNHIT3 ZNHIT6 ZSCAN12 ZSCAN16 ZZEF1

Down-regulated or lower (26):
EBF2, COPZ1, CYP1A2, NCKAP1, CDK10, EML3, AGPAT1, B3GALT1, DHRS12, RAB11B, DSN1, ZNF862, MYO1F, CYP3A43, PGRMC1, TAFAZZIN, CREB1, CCND2, ATP6V0A1, CCZ1, YRDC, DKK3, GBE1, ZNF821, PRL,
C6orf62

Gene list: CPC007 A375 24H-mls-0075347.0001-10.0
